Gene list: Click Chemistry Enables Preclinical GSE88750 2
Species: Homo sapiens
Database: Enrichr library RNAseq Automatic GEO Signatures Human
Study: GSE88750
Set type: genes differentially expressed between conditions of a GEO RNA-seq study

Up-regulated or higher (250):
AACS, ABHD3, ACADSB, ACAP2, ACTG1, ADD3, AKAP8L, AMFR, ANKRD13A, ANXA5, APLP2, APOLD1, ARL6IP1, ARRDC4, ASAH1, ASAP1, ASF1B, ASMTL, ATAD2, ATG2A, ATP10D, ATP11B, ATP2B1, ATP6V1A, ATP6V1B2,
BCLAF1, BNIP3L, BRD2, BTG1, C6orf62, CALM1, CBX5, CCNE2, CCNF, CCNG1, CCNL1, CCNL2, CDC50A, CDCA2, CEMIP2, CEP55, CERT1, CGGBP1, CHCHD7, CIRBP, CIT, CKAP2, CLSPN, CMTM6, CNNM4,
CORO1C, CPEB4, CSRNP2, CTR9, CTSB, CYTH2, DCP2, DDX5, DGAT1, DLGAP5, DMTF1, DOP1B, DPYSL3, EEF2, EIF4EBP2, ELL2, EML4, EPHX1, ESCO2, FAM234A, FAM53C, FAM89B, FAM91A1, FARP2, FGFR1,
FLNA, FLNB, FRYL, FTH1, FTL, GALNT10, GBF1, GCLC, GCLM, GINS4, GLCE, GLG1, GLS, GNAI2, GPSM2, GSR, GTF3C1, H1-10, H1-2, H2AC6, H2AX, H3-3B, HACD2, HAUS3, HEATR5A,
HECTD4, HELZ2, HERC1, HEXIM1, HIF1AN, HLA-E, HMGB2, HOXA9, HYCC1, IDS, IGF2R, ILRUN, IQGAP1, IRF7, JAK1, JPT1, KANK2, KCNC3, KDM4B, KIDINS220, KIF11, KIF4A, KIF5B, KLHL24, KNL1,
LNPK, LRCH4, LUZP1, MADD, MAFG, MAN2A1, MAP1A, MAP1LC3B, MAP2K1, MAPK8IP3, MAPKBP1, MAPRE2, MCL1, MCRIP1, MEGF9, MICALL2, MKNK2, MPHOSPH9, MT1E, MT1G, MT1X, MT2A, MTHFR, MTMR3, MYO9B,
NABP1, NCAPG, NCAPH, NCOA1, NCOA3, NEK9, NEU1, NPC1, NRIP3, NUSAP1, NXF1, OGA, OGDH, OSBPL8, P3H1, PCYOX1, PDLIM7, PDPK1, PGD, PHF20L1, PIK3C2A, PLD3, PLXNA3, PNPLA2, PNPLA8,
POLE, POLG, POLR2A, POR, PPM1L, PRKACA, PSEN1, PSIP1, PTPN1, PYGB, QSOX1, RAB11FIP1, RABGAP1, RANBP9, RB1CC1, RBM5, RECQL, RIC1, RIMS3, RRM2, RSRP1, RTN3, SAP130, SARAF, SAT1,
SATB1, SCYL2, SDCBP, SERTAD1, SESN3, SIRT1, SMC4, SMIM14, SMTN, SNX29, SPAG9, SPTAN1, SQSTM1, SRXN1, STAT2, STAT3, STK3, STK38L, STK40, STRIP2, TACC1, TAF9, TAX1BP3, TCF25, TGFB1,
TK1, TLN2, TM7SF2, TMEM184B, TMEM50B, TUBB4B, TWSG1, TXNIP, TXNRD1, UBR3, UNC119, USP11, USP9X, VAMP1, VCL, VDR, WASHC4, WDR26, WDR47, XPR1, ZBTB11, ZER1, ZNF445, ZSWIM8, ZYG11B

Down-regulated or lower (250):
ABCA2, ABCB10, ACSL5, ADCY7, ADD2, ADGRA2, AFF3, AGPAT3, AHRR, AK2, ALDH18A1, ALG3, AMPD2, ANAPC1, ANKLE1, ANKRD27, APEX1, ARHGAP45, ARHGEF1, ARHGEF6, ARRB1, ATAD3A, ATIC, B3GNT7, B4GALT2,
BCAT1, BCL2, BEX1, CAD, CAPN15, CARD9, CBX6, CCR2, CCT5, CCT6A, CD180, CDK6, CERKL, CHD3, CLEC11A, CLEC2D, CLPP, CLTCL1, CLUH, COA7, COLGALT1, COMT, CPT1A, CSPG4, CTSG,
DAZAP1, DDX21, DDX39A, DKC1, DNAJA1, DOK3, DPH2, EIF5A, EMB, ENG, FARSA, FASN, FBXO41, FES, FGL2, FKBP4, FRY, FUT4, GART, GAS6, GNAQ, GRAMD4, HAGHL, HDGF, HEATR1,
HK2, HNRNPA3, HNRNPDL, HPS4, HRH2, HSH2D, HSPA1A, HSPA5, HSPA8, HSPA9, HSPD1, HSPE1, HSPH1, IARS1, IFRD2, IGLL1, IL6R, IPO8, IRAK1, IRF5, IRF8, IRX3, ISOC2, ITGA4, ITGAL,
JADE2, KAT2A, KCNAB2, KCNN4, KCTD15, KIAA0930, LARP1, LARS1, LAT2, LDHA, LGALS9, LPCAT1, LRP3, LRP5, LST1, LYZ, LZTS2, MACROH2A1, MARVELD1, MATK, MAZ, MCRIP2, MED24, MFNG, MLC1,
MLLT6, MRPL12, MRPL3, MRTO4, MS4A3, MS4A6A, MTHFD1, MTHFD1L, MYADM, MYBBP1A, MYC, MYO1G, NAV3, NCR3LG1, NFIC, NME1, NME1-NME2, NME4, NOLC1, NOP16, NREP, NRROS, NSMAF, NUCB2, NUCLEOLIN,
NUDT3, P2RY2, P2RY8, PA2G4, PAICS, PARVG, PDIA6, PECAM1, PES1, PFAS, PLAC8, PLD6, PLPPR3, PLXND1, PM20D2, PODXL2, POLR1A, PPAN, PPP1R14B, PPP1R27, PREB, PRMT5, PRTN3, PTPA, PTPN7,
PUS7, PYCR1, RAB27A, RAD51D, RASGRP2, RCSD1, RNF44, RNH1, RPS6KA4, RRP12, RRS1, SAMD10, SELPLG, SERBP1, SHANK1, SLC17A9, SLC19A1, SLC38A5, SLC39A14, SLC43A1, SLC43A3, SLC5A6, SLC75A1, SLC7A1, SLC7A5,
SPI1, SRGN, SRM, SSBP4, SSRP1, ST3GAL3, TASL, TCERG1, TCOF1, TFAP4, TFRC, TGIF2, TGM5, THBD, THRA, TIFAB, TMC6, TMC8, TNFSF13, TNPO2, TNS3, TOMM40, TPM4, TRERF1, TRIM14,
TRIM65, TRIP6, TRMT1, TRPM2, TSR1, TWNK, UNC13D, UNC5C, UTP20, VAMP8, VARS1, WDFY1, WDR12, WDR43, WIPF1, XAF1, XPOT, XRCC5, YBX3, ZBTB33, ZBTB7B, ZNF37A, ZNF438, ZNF618, ZNF692
